LJP005 MCF7 24H-radicicol-10
Homo sapiens, Enrichr library LINCS L1000 Chem Pert

Set type: genes differentially expressed after treatment with a drug or compound
Resource: https://clue.io/

Up-regulated or higher (159):
AAK1, ABCB6, ABCG1, ABHD4, ACSL3, ADI1, ADM, AKIRIN1, AKR1B1, AKR1B10, AKR1C1, AKR1C2, AKR1C3, ALDOC, ANKRD12, ARID4B, ATG4A, ATP2B1, BIN1, BNIP3, BRD2, BTN3A2, CBR3, CD59, CDKN1C,
CLDN8, CLEC3B, COXFA4L2, CYB5R1, CYLD, DDIT3, DDIT4, DHCR24, DNAJB1, DNAJB2, DNAJB4, DUSP3, EGF, EMC3, ENO2, EPHX1, FADS1, FADS2, FASTKD5, FDPS, FOSL1, GABARAPL1, GADD45A, GADD45B, GCLC,
GCLM, GLS, HLA-E, HMGCR, HMGCS1, HMOX1, HSP90B1, HSPA6, HSPB8, HSPH1, IDI1, IDS, IFRD1, IL6R, KDM3A, KLF10, KLHL24, KPNA4, KRT6A, KTN1, LBH, LDLR, LIMCH1, LPIN1, LRRFIP1,
MAFG, MAP1LC3B, MBP, ME1, MFAP3L, MIR22HG, MLLT11, MPZL1, MSMO1, MSRB1, MTCH1, MYLIP, NDRG1, NEU1, NPC1, NQO1, OSER1, OXTR, P4HA1, P4HA2, PCDH17, PDLIM2, PHF1, PI3, PIEZO2,
PIR, POPDC3, PRDX1, QPRT, RABEP2, RAPGEF2, RBPJ, RHOF, RIOK3, RIT1, RNF114, RRAGC, RYBP, SAR1A, SC5D, SCPEP1, SECISBP2L, SERPINH1, SERTAD2, SFN, SFTPA2, SLC2A1, SLC5A3, SLC7A11, SLPI,
SMAD3, SNX11, SOD1, SON, SPATA2, SQSTM1, SRGN, ST3GAL1, STXBP1, SULT1A1, SULT1A2, TACC2, TFPI, TMEM41B, TMEM45A, TMEM87A, TUBA4A, TUBB2A, TUFT1, TXNIP, TXNL4B, TXNRD1, UBR4, UBXN4, UCHL1,
USP47, USP7, WIF1, WSB1, YES1, YPEL5, ZC3H15, ZNF12, ZSCAN31

Down-regulated or lower (219):
ACTA2 ACTG2 ACTN1 ADD3 AGR2 AKAP12 AKR7A2 AKR7A3 ANXA4 APEX1 APOBEC3B AREG ARID5B ASF1B ASPM AURKB BIRC5 BRCA1 BUB1 C2CD5 C3 CAD CAMK2N1 CAV1 CCNA2
CCNB2 CCND2 CCNF CDC20 CDC42 CDC45 CDCA4 CDK1 CDK2 CDK4 CDKN2C CENPA CENPF CENPU CEP55 CLDN3 CLEC5A COL1A2 CRYBG1 CSTA CXCL12 DCPH1 DEPTOR DGKZ DHFR
DLGAP5 DMAC2L DNMT1 DNPH1 DSCC1 DTL DUT E2F8 EIF5A ESPL1 ESR1 EVL EZH2 FABP5 FANCI FBP1 FEN1 FILIP1L FOXM1 GABRP GATM GINS1 GINS2 GRIA2 GTSE1
H2AZ2 HDGFL3 HELLS HMGB2 HMMR HNMT IFI6 IFIT1 IFITM1 IFITM3 IGF1 IGF1R IGL IL17RB IMPDH2 INPP4B IPO4 IPO5 ISG15 ISYNA1 KANK1 KIF11 KIF14 KIF15 KIF18B
KIF20A KIF23 KIF4A KRT23 LAGE3 LGALS3 LIG1 LMNB1 LOXL1 LRIG1 LSM6 MAD2L1 MARCKSL1 MCM10 MCM2 MCM3 MCM4 MCM6 MCM7 MELK MGP MKI67 MMP9 MTHFD1 MYB
MYBL1 MYOF NBN NCAPG NCAPH NDC80 NEIL3 NEK2 NFIB NHP2 NME1 NR2F1 NR2F2 NREP NRIP1 NT5E OIP5 OLFM4 PAFAH1B3 PAICS PAXIP1 PBK PCLAF PCNA PCSK1
PDGFC PDGFRA PDLIM3 PDZRN3 PLK1 PLS1 PLSCR1 POLE2 PRIM1 PRKDC PTTG1 PXDN RAB31 RACGAP1 RAD51 RAD51AP1 RANBP1 RBBP7 RBM3 RFC3 RNASEH2A RRM2 RRS1 RUVBL1 SCCPDH
SCUBE2 SERPINA1 SERPINB2 SERPINE2 SERPINF1 SH3BGRL SLC39A6 SLC4A4 SLC5A6 SNRPE SORL1 SOX4 SPARC SPC25 SPDEF STMN1 TACC3 TACSTD2 TFDP1 TFF1 TFPI2 THBS1 TIMELESS TK1 TMEM176A
TMEM176B TMSB15A TNC TOP2A TPX2 TRIP13 TRIP6 TRMT5 TTK TUBA1A TUBB TUBG1 TYMS UBE2C VCAN VRK1 YKT6 ZFPM2 ZWINT
